LJP006 MCF10A 3H-PF-562271-3.33
Homo sapiens, Enrichr library LINCS L1000 Chem Pert

Set type: genes differentially expressed after treatment with a drug or compound
Resource: https://clue.io/

Up-regulated or higher (52):
- LGALS4 (galectin 4)
- ANXA10 (annexin A10)
- NPR3 (natriuretic peptide receptor 3)
- SDC4 (syndecan 4)
- ALOX5AP (arachidonate 5-lipoxygenase activating protein)
- PTPRN2 (protein tyrosine phosphatase receptor type N2)
- KRT8 (keratin 8)
- CREM (cAMP responsive element modulator)
- PROM1 (prominin 1)
- CPE (carboxypeptidase E)
- GATM (glycine amidinotransferase)
- AREG (amphiregulin)
- TMEM176A (transmembrane protein 176A)
- KRT6B (keratin 6B)
- INHBA (inhibin subunit beta A)
- SCG5 (secretogranin V)
- CEBPA (CCAAT enhancer binding protein alpha)
- DDAH1 (dimethylarginine dimethylaminohydrolase 1)
- H2BC12 (H2B clustered histone 12)
- CD34 (CD34 molecule)
- NDRG1 (N-myc downstream regulated 1)
- CHI3L1 (chitinase 3 like 1)
- HSPB8 (heat shock protein family B (small) member 8)
- PAWR (pro-apoptotic WT1 regulator)
- EGR1 (early growth response 1)
- HBEGF (heparin binding EGF like growth factor)
- TFF1 (trefoil factor 1)
- BACE2 (beta-secretase 2)
- ANOS1 (anosmin 1)
- PIK3C2B (phosphatidylinositol-4-phosphate 3-kinase catalytic subunit type 2 beta)
- EGR3 (early growth response 3)
- GPRC5B (G protein-coupled receptor class C group 5 member B)
- SLC3A1 (solute carrier family 3 member 1)
- ID4 (inhibitor of DNA binding 4)
- FABP4 (fatty acid binding protein 4)
- BGN (biglycan)
- TMEM45A (transmembrane protein 45A)
- CYP1B1 (cytochrome P450 family 1 subfamily B member 1)
- GJA1 (gap junction protein alpha 1)
- RGCC (regulator of cell cycle)
- GC (GC vitamin D binding protein)
- NAP1L3 (nucleosome assembly protein 1 like 3)
- TCN1 (transcobalamin 1)
- PNMA2 (PNMA family member 2)
- ID2 (inhibitor of DNA binding 2)
- P4HTM (prolyl 4-hydroxylase, transmembrane)
- IL1R2 (interleukin 1 receptor type 2)
- TES (testin LIM domain protein)
- GPX3 (glutathione peroxidase 3)
- ZNF274 (zinc finger protein 274)
- CDKN1A (cyclin dependent kinase inhibitor 1A)
- NPDC1 (neural proliferation, differentiation and control 1)

Down-regulated or lower (27):
- CEMIP (cell migration inducing hyaluronidase 1)
- NT5E (5'-nucleotidase ecto)
- MX1 (MX dynamin like GTPase 1)
- RAB38 (RAB38, member RAS oncogene family)
- SOCS2 (suppressor of cytokine signaling 2)
- PRUNE1 (prune exopolyphosphatase 1)
- PPBP (pro-platelet basic protein)
- MME (membrane metalloendopeptidase)
- ADRB2 (adrenoceptor beta 2)
- DUSP6 (dual specificity phosphatase 6)
- AMIGO2 (adhesion molecule with Ig like domain 2)
- HMGA2 (high mobility group AT-hook 2)
- ZNF451 (zinc finger protein 451)
- DHRS2 (dehydrogenase/reductase 2)
- OPN3 (opsin 3)
- SPTSSA (serine palmitoyltransferase small subunit A)
- DCN (decorin)
- TGFBR2 (transforming growth factor beta receptor 2)
- JADE2 (jade family PHD finger 2)
- CAST (calpastatin)
- ENPP1 (ectonucleotide pyrophosphatase/phosphodiesterase 1)
- CCNF (cyclin F)
- AURKB (aurora kinase B)
- CD9 (CD9 molecule)
- EIF5 (eukaryotic translation initiation factor 5)
- PF4 (platelet factor 4)
- SCGB2A1 (secretoglobin family 2A member 1)
